# LJP005 HS578T 24H-NVP-BEZ235-0.12

Organism: Homo sapiens
Source: Enrichr library LINCS L1000 Chem Pert
Set type: genes differentially expressed after treatment with a drug or compound
Resource: https://clue.io/

Up-regulated or higher (115):
ABCA1 ADAMTS5 ADRB2 AHNAK AMIGO2 ANKRD36B ANO10 BCL11A C2CD2 CAMLG CCL18 CCND1 CCNG2 CD44 CDK19 CDK7 CEP68 CHI3L1 CIRBP COL18A1 CREB1 DCLK1 DDX3Y DKK1 DLK1
DNAJB2 DNAJC6 DUSP22 EIF4A1 EIF4B F13A1 F2R FGF13 FNBP1 FOXO4 FST G0S2 GALC GNLY GOLGA8A GOLGA8H GPNMB GPR137B GPR37 GULP1 H2AC25 H2BC8 HDAC6 HMG20B HMGA2
HOPX IGBP1 IMPDH2 IRS1 KDM5B KLF6 KLHL21 LETMD1 LINC00342 LOC100272216 LTBP1 MAFF MAN2A1 MAP4K4 MAST4 MBP MGLL MYC MYO6 N4BP2L1 NBPF10 NOTCH2NLA NPC1 NPIPB3 OGT
PDP1 PEG3 PHYH PLAAT3 PLAT PLCG2 PPBP QARS RABGAP1 RALA RGS10 RORA RPL36 SFN SH3BP5 SLC5A3 SNCA SNHG32 SOD2 SOX4 SOX9 SPATA20 SPON2 SPRR1A SRPX
SRPX2 STX1A SULT1C2 SYNE3 TFF1 TIMM9 TNPO1 TPP1 TRPS1 VAT1 VNN1 WASHC4 WDR45 ZNF292 ZSCAN18

Down-regulated or lower (108):
- ALDH1A1 (aldehyde dehydrogenase 1 family member A1)
- RARRES1 (retinoic acid receptor responder 1)
- TSPAN13 (tetraspanin 13)
- PLAC8 (placenta associated 8)
- CDK2 (cyclin dependent kinase 2)
- MCM10 (minichromosome maintenance 10 replication initiation factor)
- IGKC (immunoglobulin kappa constant)
- ENO1 (enolase 1)
- ISL1 (ISL LIM homeobox 1)
- IGKV4-1 (immunoglobulin kappa variable 4-1)
- RRM2 (ribonucleotide reductase regulatory subunit M2)
- RGS1 (regulator of G protein signaling 1)
- PPIC (peptidylprolyl isomerase C)
- MYCBP (MYC binding protein)
- CXCL10 (C-X-C motif chemokine ligand 10)
- CYB5A (cytochrome b5 type A)
- GPI (glucose-6-phosphate isomerase)
- ZWINT (ZW10 interacting kinetochore protein)
- DTL (denticleless E3 ubiquitin protein ligase adapter)
- BCHE (butyrylcholinesterase)
- LRRC59 (leucine rich repeat containing 59)
- CDH2 (cadherin 2)
- CYP4B1 (cytochrome P450 family 4 subfamily B member 1)
- SLPI (secretory leukocyte peptidase inhibitor)
- TMEM47 (transmembrane protein 47)
- TRIP13 (thyroid hormone receptor interactor 13)
- ALDH2 (aldehyde dehydrogenase 2 family member)
- MSLN (mesothelin)
- CES1 (carboxylesterase 1)
- CXCL9 (C-X-C motif chemokine ligand 9)
- TMPO (thymopoietin)
- MTHFD2 (methylenetetrahydrofolate dehydrogenase (NADP+ dependent) 2, methenyltetrahydrofolate cyclohydrolase)
- FOLR1 (folate receptor alpha)
- CKS1B (CDC28 protein kinase regulatory subunit 1B)
- PFKFB3 (6-phosphofructo-2-kinase/fructose-2,6-biphosphatase 3)
- DUT (deoxyuridine triphosphatase)
- MLLT11 (MLLT11 transcription factor 7 cofactor)
- GBP1 (guanylate binding protein 1)
- PGK1 (phosphoglycerate kinase 1)
- EBP (EBP cholestenol delta-isomerase)
- CFB (complement factor B)
- PGAM1 (phosphoglycerate mutase 1)
- WARS1 (tryptophanyl-tRNA synthetase 1)
- TCIM (transcriptional and immune response regulator)
- CDC6 (cell division cycle 6)
- AKR1B10 (aldo-keto reductase family 1 member B10)
- CDC25A (cell division cycle 25A)
- CHEK2 (checkpoint kinase 2)
- CCND2 (cyclin D2)
- CYCS (cytochrome c, somatic)
- EIF4EBP1 (eukaryotic translation initiation factor 4E binding protein 1)
- IL1RAP (interleukin 1 receptor accessory protein)
- TFDP1 (transcription factor Dp-1)
- TARS1 (threonyl-tRNA synthetase 1)
- YARS1 (tyrosyl-tRNA synthetase 1)
- C3 (complement C3)
- CAPZB (capping actin protein of muscle Z-line subunit beta)
- P4HA2 (prolyl 4-hydroxylase subunit alpha 2)
- PSAT1 (phosphoserine aminotransferase 1)
- CTPS1 (CTP synthase 1)
- TFRC (transferrin receptor)
- ICMT (isoprenylcysteine carboxyl methyltransferase)
- TP53 (tumor protein p53)
- DHCR24 (24-dehydrocholesterol reductase)
- MCM2 (minichromosome maintenance complex component 2)
- HNRNPD (heterogeneous nuclear ribonucleoprotein D)
- SCNN1A (sodium channel epithelial 1 subunit alpha)
- AKR1C1 (aldo-keto reductase family 1 member C1)
- KIFBP (kinesin family binding protein)
- DDIT4 (DNA damage inducible transcript 4)
- PCLAF (PCNA clamp associated factor)
- NME1 (NME/NM23 nucleoside diphosphate kinase 1)
- TYMS (thymidylate synthetase)
- CFI (complement factor I)
- FKBP14 (FKBP prolyl isomerase 14)
- FEN1 (flap structure-specific endonuclease 1)
- PKM (pyruvate kinase M1/2)
- NR1H2 (nuclear receptor subfamily 1 group H member 2)
- GINS2 (GINS complex subunit 2)
- ATP2A2 (ATPase sarcoplasmic/endoplasmic reticulum Ca2+ transporting 2)
- ALDOA (aldolase, fructose-bisphosphate A)
- ATP1B1 (ATPase Na+/K+ transporting subunit beta 1)
- PDIA3 (protein disulfide isomerase family A member 3)
- SUB1 (SUB1 regulator of transcription)
- PCNA (proliferating cell nuclear antigen)
- SNRNP25 (small nuclear ribonucleoprotein U11/U12 subunit 25)
- GINS1 (GINS complex subunit 1)
- USP1 (ubiquitin specific peptidase 1)
- RPN2 (ribophorin II)
- AKR1C2 (aldo-keto reductase family 1 member C2)
- AKR1C3 (aldo-keto reductase family 1 member C3)
- DCXR (dicarbonyl and L-xylulose reductase)
- LIMCH1 (LIM and calponin homology domains 1)
- TNFAIP3 (TNF alpha induced protein 3)
- NAT1 (N-acetyltransferase 1)
- BNIP3 (BCL2 interacting protein 3)
- LGALS3BP (galectin 3 binding protein)
- PCOLCE2 (procollagen C-endopeptidase enhancer 2)
- PHGDH (phosphoglycerate dehydrogenase)
- PLOD2 (procollagen-lysine,2-oxoglutarate 5-dioxygenase 2)
- RFC3 (replication factor C subunit 3)
- CCND3 (cyclin D3)
- GARS1 (glycyl-tRNA synthetase 1)
- SHB (SH2 domain containing adaptor protein B)
- RAD51AP1 (RAD51 associated protein 1)
- TK1 (thymidine kinase 1)
- MLEC (malectin)
- PPP1R3C (protein phosphatase 1 regulatory subunit 3C)
